Organism: Homo sapiens
Source: Harmonizome dataset Tahoe Therapeutics Tahoe 100M Perturbation Atlas
Set type: drug perturbation
Association: gene-drug perturbation associations by differential expression of gene following drug perturbation
Measurement: gene expression by RNA-seq

Increased expression (100):
- ZMYND8 (zinc finger MYND-type containing 8)
- NDRG1 (N-myc downstream regulated 1)
- CEP250 (centrosomal protein 250)
- GRB10 (growth factor receptor bound protein 10)
- NCOA3 (nuclear receptor coactivator 3)
- TRPC4AP (transient receptor potential cation channel subfamily C member 4 associated protein)
- P4HA1 (prolyl 4-hydroxylase subunit alpha 1)
- VEGFA (vascular endothelial growth factor A)
- ACSS2 (acyl-CoA synthetase short chain family member 2)
- FBXL20 (F-box and leucine rich repeat protein 20)
- ITCH (itchy E3 ubiquitin protein ligase)
- HSP90B1 (heat shock protein 90 beta family member 1)
- ESYT2 (extended synaptotagmin 2)
- RAB6A (RAB6A, member RAS oncogene family)
- GBE1 (1,4-alpha-glucan branching enzyme 1)
- SREBF2 (sterol regulatory element binding transcription factor 2)
- TPD52 (tumor protein D52)
- FAM13A (family with sequence similarity 13 member A)
- HSPA5 (heat shock protein family A (Hsp70) member 5)
- CCNY (cyclin Y)
- TMEM123 (transmembrane protein 123)
- ABCC3 (ATP binding cassette subfamily C member 3)
- LRRFIP1 (LRR binding FLII interacting protein 1)
- DTNA (dystrobrevin alpha)
- ZHX2 (zinc fingers and homeoboxes 2)
- WSB1 (WD repeat and SOCS box containing 1)
- ZNF292 (zinc finger protein 292)
- P4HB (prolyl 4-hydroxylase subunit beta)
- ERO1A (endoplasmic reticulum oxidoreductase 1 alpha)
- KDM3A (lysine demethylase 3A)
- HOOK2 (hook microtubule tethering protein 2)
- KDM2A (lysine demethylase 2A)
- FLNB (filamin B)
- MLLT6 (MLLT6, PHD finger containing)
- GNPDA1 (glucosamine-6-phosphate deaminase 1)
- BNIP3L (BCL2 interacting protein 3 like)
- COPA (coat protein complex I subunit alpha)
- KDM5B (lysine demethylase 5B)
- SCD (stearoyl-CoA desaturase)
- SLC22A23 (solute carrier family 22 member 23)
- ABTB2 (ankyrin repeat and BTB domain containing 2)
- FHIP1A (FHF complex subunit HOOK interacting protein 1A)
- AKAP9 (A-kinase anchoring protein 9)
- MYH9 (myosin heavy chain 9)
- ITGA3 (integrin subunit alpha 3)
- SRP54 (signal recognition particle 54)
- CANX (calnexin)
- PPP2R2A (protein phosphatase 2 regulatory subunit Balpha)
- EGFR (epidermal growth factor receptor)
- PLEC (plectin)
- ARHGEF10 (Rho guanine nucleotide exchange factor 10)
- CBFA2T2 (CBFA2/RUNX1 partner transcriptional co-repressor 2)
- RICTOR (RPTOR independent companion of MTOR complex 2)
- GOLGA4 (golgin A4)
- TRIO (trio Rho guanine nucleotide exchange factor)
- PRELID2 (PRELI domain containing 2)
- HUWE1 (HECT, UBA and WWE domain containing E3 ubiquitin protein ligase 1)
- ITPR1 (inositol 1,4,5-trisphosphate receptor type 1)
- PACSIN2 (protein kinase C and casein kinase substrate in neurons 2)
- NCOA6 (nuclear receptor coactivator 6)
- SCFD1 (sec1 family domain containing 1)
- KIF1A (kinesin family member 1A)
- TOP6BL (TOP6B like initiator of meiotic double strand breaks)
- CNOT2 (CCR4-NOT transcription complex subunit 2)
- BAIAP2L1 (BAR/IMD domain containing adaptor protein 2 like 1)
- ZFAND3 (zinc finger AN1-type containing 3)
- LPP (LIM domain containing preferred translocation partner in lipoma)
- RPRD2 (regulation of nuclear pre-mRNA domain containing 2)
- KMT2E (lysine methyltransferase 2E (inactive))
- SQSTM1 (sequestosome 1)
- ATP8B1 (ATPase phospholipid transporting 8B1)
- ANKRD11 (ankyrin repeat domain 11)
- TMEM165 (transmembrane protein 165)
- BACE2 (beta-secretase 2)
- TAF15 (TATA-box binding protein associated factor 15)
- DHRSX (dehydrogenase/reductase X-linked)
- MACF1 (microtubule actin crosslinking factor 1)
- FNBP4 (formin binding protein 4)
- RBPJ (recombination signal binding protein for immunoglobulin kappa J region)
- SEC23A (SEC23 homolog A, COPII component)
- GFPT1 (glutamine--fructose-6-phosphate transaminase 1)
- PPP6R3 (protein phosphatase 6 regulatory subunit 3)
- TTC3 (tetratricopeptide repeat domain 3)
- PDIA3 (protein disulfide isomerase family A member 3)
- EMSY (EMSY transcriptional repressor, BRCA2 interacting)
- MYO9B (myosin IXB)
- NUFIP2 (nuclear FMR1 interacting protein 2)
- FDPS (farnesyl diphosphate synthase)
- CLMN (calmin)
- FOXO3 (forkhead box O3)
- TAC4 (tachykinin precursor 4)
- DYNC1H1 (dynein cytoplasmic 1 heavy chain 1)
- TOM1L1 (target of myb1 like 1 membrane trafficking protein)
- ZCCHC7 (zinc finger CCHC-type containing 7)
- USO1 (USO1 vesicle transport factor)
- INHBA (inhibin subunit beta A)
- RBM39 (RNA binding motif protein 39)
- TBL1XR1 (TBL1X/Y related 1)
- FNIP1 (folliculin interacting protein 1)
- TMEM41B (transmembrane protein 41B)

Decreased expression (100):
RPL23, RPL19, HSP90AA1, YWHAB, CATSPERB, CDK12, THSD4, TRPS1, ASPH, TMSB10, VMP1, GAPDH, SERPINA3, S100A9, MDM2, RIMS2, SMYD3, NTN4, ERBB2, RNF19A, DDX5, PLCB1, POTEF, NUCKS1, RPS3,
AHR, CCND1, ANKRD36C, ITGB1, RPL12, CDH15, NEDD4L, DUSP4, PRR11, S100A8, IL1RAPL2, MYL12B, ENAH, CD55, ST3GAL1, RARRES1, ACACA, MARCKS, PIK3R3, OSMR, UQCRB, SEMA3C, TMBIM6, ASCC3, VAV3,
CD24, RPL32, LY6E, MT2A, MUC6, RPS8, PBX3, TP53INP2, AUTS2, TC2N, S100P, TUBA1B, RPL35A, VPS13B, CBX3, RPS24, FOXP1, DYNLRB1, NCOA7, RPS19, RPL11, RPS21, SGMS1, RPL35, GNAQ,
SYAP1, MED13L, RPS14, BCAS1, NRIP1, MDK, NCAM2, SERPINB3, RPS5, TTC6, ANKRD30A, S100A14, CNRIP1, RPS17, HIF1A, ANK3, CEMIP2, TPT1, ADAM10, TPI1, NAALADL2, CLDN7, PSMD3, TOMM20, ARL6IP1

Gene list: Cyclosporin A_BT-474
Cyclosporin A perturbation in BT-474 cell line (Tahoe Therapeutics)
